Set: CPC012 VCAP 24H-BRD-K56653679-10.0
Species: Homo sapiens
Database: Enrichr library LINCS L1000 Chem Pert
Set type: genes differentially expressed after treatment with a drug or compound
Resource: https://clue.io/

Up-regulated or higher (98):
ADAMTS7, ADCK2, ADRA1A, ALDH3A1, APOE, ARHGAP28, ARPC4, ASB4, ATG3, ATP5MJ, ATP6V0E1, BAHCC1, BAZ2A, BBLN, BMP15, C5, CALU, CAPZA2, CASP1, CD44, CLCNKB, CLN5, CLN8, COPZ1, CTRB2,
DCAF8, DDX31, DGCR6L, DICER1, DMP1, DNAI2, DOCK6, DSTNP2, DTX3, EDEM3, EPB41L1, EPS15, EPS8, ESR1, FAM234B, FOXC2, HEMK1, HNRNPA3, HSP90B1, HSPG2, HSPH1, IDH3A, IL16, IL22RA1, INPP5D,
IQCH, ITGA5, ITGA6, ITGB5, KRT16, LRP3, LSM14A, MACF1, MBNL1, MELK, MIS18A, MLNR, NOX4, NPBWR2, NPM1, NPM3, NPR2, NR0B1, NR0B2, NREP, NRSN2, NRTN, OR10J1, P2RY14, PDE4A,
PDE4DIP, PMP22, PPIB, PPIC, PPID, PTK2B, PTPN13, RBCK1, RBMS1, RENBP, SULT1E1, ZFAND5, ZNF10, ZNF586, ZNF839, ZNF84, ZNF93, ZNHIT1, ZNRF4, ZP2, ZRSR2, ZZEF1, ZZZ3

Down-regulated or lower (82):
ABCC6, ABCF1, ACSL5, ACTL7A, ACTL8, ADGRE5, ADM, ADO, ASGR2, ATF6, ATP5MG, AURKA, BAX, BAZ2A, BCAT1, CADM4, CAPN6, CASP2, CBX8, CD84, CDK10, CLDN18, CNOT4, CNOT6, CNTLN,
COMMD9, CPNE1, CR2, CRIPT, CSNK1G1, CSRP1, CSTF1, CTNND1, CTSD, CYB5R4, DAG1, DDO, DOCK2, EAF2, ECEL1, EEA1, EIF3G, EML3, EPM2A, ETS2, FASTKD2, FBXO11, FERMT2, FGFR1, FMO2,
FZD7, GPER1, GPR135, GYS1, HOXD10, HSD17B12, ID2, KCNJ13, KCNK1, LINC00574, LINC00588, LSR, MOG, MSH6, MTFR1, NIBAN1, OXCT1, P2RY13, PAK6, PIK3R3, PSMD2, SEC61A2, SMYD3, SNTB2, SPTAN1,
SRC, TBP, TMCO1, WASF3, ZNF821, ZNF83, ZNF862
